Organism: Homo sapiens
Source: Enrichr library LINCS L1000 Chem Pert
Set type: genes differentially expressed after treatment with a drug or compound
Resource: https://clue.io/

Up-regulated or higher (151):
MARF1, CD4, FOXC2, ADIPOR1, DICER1, LHFPL6, AURKA, DAP, GNB5, OGFRL1, EXOG, DTX2, DKC1, CAPN10, AQP4, TRAPPC3, UBE2C, ARHGEF18, NPTX1, PROS1, ADAMTS7, C1QB, PLPBP, EMG1, ABR,
AKAP8L, CAPN9, HLA-DRA, CHMP4A, AP1S2, ZNF451, ACOX1, NABP2, FNDC4, IFNW1, MTERF3, CCNA1, PGM1, BBIP1, CORO1A, CCNA2, SPIDR, AP1S1, KCNMA1, CAPRIN1, CD8B, PLS1, IDH3B, COQ8A, GTF2F1,
DHX38, BMP15, FBXL14, EXOC7, ZNF329, MAP4K1, GFAP, CA5BP1, CTNNA1, HTR5A, CCDC144A, CCND1, PTPRF, NRG2, MELK, GADD45A, BHMT2, CIB2, NAXD, CDH6, ALDH7A1, C6orf62, AKR1C2, ETV2, PRAMEF11,
AP2B1, KIF5C, FERMT2, DSG2, ANGEL2, AVEN, BRCA2, RETREG2, TMEM97, LAMA3, MAP3K4, CAMK2B, IGHM, P2RY2, GOLGA1, GNAQ, CACNA1D, DCHS2, AHCYL2, APBB2, CACNB2, HEG1, NR3C1, REX1BD, ADH5,
DHRS12, FBXL12, NEU2, PPIG, LETM1, NOTCH1, FBXO24, CNKSR1, HDAC6, TAF7L, CPA2, CALD1, NRF1, ISOC1, NAP1L1, VWA7, DNAH3, DST, H2AX, GINS3, HSPH1, CA12, NPAS2, ZNF91, NPY,
NUDCD3, ARHGAP28, KCNJ13, CLCN7, ACLY, CRISP1, IMP4, MPIG6B, ZNF443, CA4, AKAP9, TFPI, MRPL33, COPS7B, GRK6, ELK1, HOMER3, CHRDL1, ITGA10, NEUROG3, DR1, BCL7C, NPTN, CUL4B, ATXN2L,
APOE

Down-regulated or lower (101):
AASDHPPT, ABHD17A, ACTR2, ACTR5, ACVR1, ADCY1, ADSL, ALMS1, ALX3, ARHGAP32, ARHGAP44, ARIH2, ARL3, ASB1, ASGR1, ATRX, ATXN7L1, AUH, B3GALT1, BBIP1, BBS4, BHLHE40, BIN1, BMP5, CASP3,
CBX3, CCL22, CDHR1, CDK5RAP3, CDKN1C, CDV3, CGGBP1, CHD3, CROCC, CSPG5, DAXX, DCAF6, DDX3X, DMAC2L, DNMBP, EHD1, ELAVL1, ELF5, EML3, EPO, ERG28, ERLIN1, ETHE1, EXOSC10, EXOSC4,
FBXO11, FGA, GABRP, GABRR2, GAPDH, GINS1, GNPDA1, GRAMD1B, H2AC8, H3C8, HLA-DMA, HOMER3, HRH3, HROB, IFNA2, IL4R, IL6, KDELR2, KNL1, KRT4, LINC01565, LYRM1, MAPKAPK2, NIPSNAP1, NOC2L,
NUDT21, NUP133, NUSAP1, OXCT1, PCM1, PPAN, PRR15L, PTPRK, RFX5, RPA3, RPN1, RUVBL1, S100A13, SH3BP5, SMIM2, SPTAN1, SSUH2, STAT5B, TCERG1, TMCO1, TSPAN4, TUBB6, UBE2L6, VPS72, ZC2HC1C,
ZXDC

Set: CPC007 PC3 6H-vorinostat-10.0
